Organism: Homo sapiens
Source: Harmonizome dataset LINCS L1000 CMAP Signatures of Differentially Expressed Genes for Small Molecules
Set type: small molecule perturbation
Association: gene-small molecule associations by differential expression of gene following small molecule perturbation
Measurement: gene expression by L1000 assay

Increased expression (116):
1060P11.3 ACSL3 ADIRF AKAP8L ALDOB ARG2 ARPP19 ASNS ATF3 ATF4 BHLHE40 BID BLNK BZW2 CAP2 CBS CCK CCNG2 CCNL1 CDKN1A CDKN1B CHAC1 CRP CSGALNACT2 CTH
CXCL2 CXCL9 DDIT3 DDIT4 DHCR7 DNAJB9 DUSP2 DUSP5 EGR1 FADS1 FAM3C GAL GC GEM GRB10 HERPUD1 HMGCR HMGCS1 HNRNPD HRG HSP90B1 HSPA5 IDI1 IER3 IGL
INHBE INSIG1 ISYNA1 JUND KCNK1 KNG1 LARP6 LBP LDLR LGALS4 MAFF MLPH MSMO1 NAMPT NDRG1 NEAT1 NFIL3 NPC1 NPY1R NR4A2 PDE2A PDE4DIP PELI1 PER1 PHGDH
PLCB1 PLPP3 PMAIP1 PPP1R15A PPP1R3C PTN PTPRE RABGGTB RAD9A RGCC RGS2 RPS27L RRAGD RYBP SEL1L3 SERPINB1 SERPING1 SIK1 SLC2A3 SQLE SQSTM1 SREBF2 SST STC1 STC2
STX1A TFAP2A TMEM176A TMEM176B TMPRSS3 TNFAIP6 TOB1 TRIB3 TSC22D3 VEGFA VNN1 VTCN1 WARS1 WIF1 XBP1 ZFP36

Decreased expression (76):
- H4C3 (H4 clustered histone 3)
- ALDH1A3 (aldehyde dehydrogenase 1 family member A3)
- EIF5 (eukaryotic translation initiation factor 5)
- CCN1 (cellular communication network factor 1)
- TLE1 (TLE family member 1, transcriptional corepressor)
- MAT2A (methionine adenosyltransferase 2A)
- CDCA3 (cell division cycle associated 3)
- ADRB2 (adrenoceptor beta 2)
- SPTBN1 (spectrin beta, non-erythrocytic 1)
- ID1 (inhibitor of DNA binding 1)
- PPARG (peroxisome proliferator activated receptor gamma)
- ETS1 (ETS proto-oncogene 1, transcription factor)
- RRM2 (ribonucleotide reductase regulatory subunit M2)
- S100A7 (S100 calcium binding protein A7)
- CDKN2C (cyclin dependent kinase inhibitor 2C)
- TACC3 (transforming acidic coiled-coil containing protein 3)
- VAMP8 (vesicle associated membrane protein 8)
- CTSH (cathepsin H)
- CSE1L (chromosome segregation 1 like)
- CTSC (cathepsin C)
- TM4SF1 (transmembrane 4 L six family member 1)
- KIF2C (kinesin family member 2C)
- ZFPM2 (zinc finger protein, FOG family member 2)
- TSEN2 (tRNA splicing endonuclease subunit 2)
- SEMA3C (semaphorin 3C)
- EHBP1 (EH domain binding protein 1)
- LOXL1 (lysyl oxidase like 1)
- CENPE (centromere protein E)
- ALCAM (activated leukocyte cell adhesion molecule)
- KRT6A (keratin 6A)
- LBR (lamin B receptor)
- AURKA (aurora kinase A)
- MTUS1 (microtubule associated scaffold protein 1)
- MKI67 (marker of proliferation Ki-67)
- ASPM (assembly factor for spindle microtubules)
- CENPA (centromere protein A)
- KIF14 (kinesin family member 14)
- CHI3L2 (chitinase 3 like 2)
- TPX2 (TPX2 microtubule nucleation factor)
- TACSTD2 (tumor associated calcium signal transducer 2)
- MAGED1 (MAGE family member D1)
- KRT1 (keratin 1)
- MMD (monocyte to macrophage differentiation associated)
- ALOX5 (arachidonate 5-lipoxygenase)
- DKK1 (dickkopf Wnt signaling pathway inhibitor 1)
- CKB (creatine kinase B)
- FILIP1L (filamin A interacting protein 1 like)
- CCNA2 (cyclin A2)
- NDC80 (NDC80 kinetochore complex component)
- MX1 (MX dynamin like GTPase 1)
- RBMS1 (RNA binding motif single stranded interacting protein 1)
- DLGAP5 (DLG associated protein 5)
- NRIP1 (nuclear receptor interacting protein 1)
- SPC25 (SPC25 component of NDC80 kinetochore complex)
- BUB1 (BUB1 mitotic checkpoint serine/threonine kinase)
- LEF1 (lymphoid enhancer binding factor 1)
- KIF11 (kinesin family member 11)
- SOX4 (SRY-box transcription factor 4)
- HMMR (hyaluronan mediated motility receptor)
- TNFSF10 (TNF superfamily member 10)
- DPYSL3 (dihydropyrimidinase like 3)
- PMM2 (phosphomannomutase 2)
- LTF (lactotransferrin)
- FLRT2 (fibronectin leucine rich transmembrane protein 2)
- MGST2 (microsomal glutathione S-transferase 2)
- EED (embryonic ectoderm development)
- QKI (QKI, KH domain containing RNA binding)
- ITGA6 (integrin subunit alpha 6)
- TOP2A (DNA topoisomerase II alpha)
- PTPRZ1 (protein tyrosine phosphatase receptor type Z1)
- PBX3 (PBX homeobox 3)
- KIF18B (kinesin family member 18B)
- CCNF (cyclin F)
- PON2 (paraoxonase 2)
- PHACTR2 (phosphatase and actin regulator 2)
- KIF20A (kinesin family member 20A)

Set: BRD-K14618467_IKK 16_PC3_6.0_h_10.0_um
